# MIR140 OE mouse GSE13590 sample 602

Organism: Mus musculus
Source: Enrichr library Gene Perturbations from GEO
Set type: genes differentially expressed after knockdown, knockout, mutation or overexpression of the named gene
Resource: http://www.ncbi.nlm.nih.gov/geo/

Up-regulated or higher (235):
Fam124a, Slc18a2, Pla2g4e, Tlcd2, Zfp748, Efcab3, Phex, 8430429K09Rik, Fam187a, Gm5141, AU014965, Fmn1, Ppp1r14bl, Amz1, B230354O11Rik, Paox, Msln, Gm10643, Rnf183, 1110028F18Rik, Arf2, Rapgefl1, Atxn3, 2310076G05Rik, Il1rl1,
4930571B16Rik, BC026600, 4732416N19Rik, Tmem14a, Tnni1, Spin4, Grm4, Ipp, LOC100505161, Tyro3, D8Ertd317e, Lce1m, Usp50, Zcchc18, Ahi1, Piga, Tmem51, Taf13, Brwd3, 4930458D05Rik, C1qc, Prss22, Stamos, Sipa1l2, Exoc3l,
2210008F06Rik, Pcdh1, D3Wsu167e, Eps8l1, Klk8, Mmp3, Agl, Etv3, D8Ertd54e, Tmem154, Zfp930, Zfp65, Serinc5, Asb12, C76872, 4833447I15Rik, Mfap3l, Ythdc2, Upk3bl, Igfbp4, Hey2, Areg, Polr3g, 4930517E11Rik, Psors1c2,
Pkp1, Dcst2, Il18rap, Nlgn3, Mdfic2, Slc6a3, Oard1, 2900064F13Rik, Retreg1, Cbln1os, Rel, F9, Gatm, Jam2, Sohlh2, 5033425G24Rik, Gm13043, Tstd1, Tcaf2, Iglc2, 1600010M07Rik, Dync2h1, 4930488B22Rik, Ube2d2b, Lnx2,
Epop, Ghdc, AL023051, 2810049E08Rik, Tnfrsf10b, Tek, Arrdc5, BC030308, B430203I24Rik, Cnga2, GM9461, AL023008, Ccnj, Vip, 4933431K14Rik, Syce1, Mir155, Plet1os, 1110018F16Rik, Krtap9-22, Slc26a5, Cd5, Abca8b, AA409016, Siglech,
Vwa1, Gm12669, B330016D10Rik, Etaa1, Ifitm10, 4933436N17Rik, Cpeb1, Mtcl1, Gjb2, Gm527, Spag1, Mef2b, 9230114K14Rik, Slc16a14, 0610009L18Rik, 5830469G19Rik, LOC100040377, Lrp11, LOC100504828, Tmem35b, Zfp652, Il34, Dynap, Ctla2b, 1700016P04Rik,
D13Ertd324e, Fam72a, H4c11, Tnf, Hspa2, Sstr5, Zfp109, Gm9484, Tspy-ps, 2610021A01Rik, Fut1, Zfp626, Zfp141, Hivep1, Trpd52l3, 1810062O18Rik, Dvl3, D7Ertd59e, Matn3, C130046K22Rik, Ctla2a, B230209E15Rik, Ca6, Nynrin, Alkbh2,
Nnat, Tmem132d, Tlr8, Slurp1, Fv1, Slc33a2, Vnn1, Rdh10, Taf2, Oplah, D6Ertd47e, Gtf2a1l, 4933421D24Rik, Gm10336, Adam26a, B4galt7, E130112N10Rik, Nudt12, Zfp423, Cidea, LOC106740, Krtap26-1, Nxf7, Krt6b, Dmxl1,
Phxr2, Rbpms2, C030034I22Rik, 9530019H20Rik, Dhrs7c, Ctxn3, 2310030G06Rik, Fbxw14, D230019N24Rik, 9030612E09Rik, Phyh, Smco4, Grb7, LOC100504348, Rhpn2, Popdc3, 5530402H23Rik, Prl2c2, Naip6, Zfp566, Zswim1, Hyal3, Zcchc3, Pram1, Lyplal1,
Mcub, Crygs, Mal, 6720427H10Rik, Ndufb4, Krt16, 1700006A11Rik, Tceal1, Adam8, Gatd1

Down-regulated or lower (365):
1500004F05Rik, 1700007E05Rik, 1700018B08Rik, 1700022F17Rik, 1700034G24Rik, 1700110K17Rik, 1810009J06Rik, 1810014B01Rik, 1810059H22Rik, 2310001H17Rik, 2410004I01Rik, 2610005L07Rik, 2610027H17Rik, 2610035F20Rik, 2610202C22Rik, 2700089I24Rik, 2810004I08Rik, 2810449G22Rik, 2900052L18Rik, 2900084O13Rik, 3100003M19Rik, 4833412C15Rik, 4833417C18Rik, 4833439F03Rik, 4930422I22Rik,
4930503E14Rik, 4930505N22Rik, 4930505O20Rik, 4930529C04Rik, 4930544G11Rik, 4930566D17Rik, 4930566F21Rik, 4930579P08Rik, 4931406H21Rik, 4931408D14Rik, 4933401D09Rik, 4933408J17Rik, 4933412O06Rik, 4933438A12Rik, 5830405M20Rik, 5830454E08Rik, 5830487J09Rik, 5930430O07Rik, 7630403G23Rik, 8430437O03Rik, 9030601B04Rik, 9230112D13Rik, 9530020O07Rik, A130004G07RIK, A230065C20Rik,
AB041806, Abca12, Ackr4, Actb, Actg2, Adra1b, Agbl5, AI463170, AK129341, Aknad1, Alkbh3os1, Angptl7, Ankrd2, Apba2, Apcs, Apoa5, Apoc4, Apol9b, Asap3, Asb2, AU019157, AU042950, Aurkc, Avp, AW061147,
AY512938, B230214N19Rik, B3gnt8, B4galt1, BB163080, BC023105, BC023202, BC034090, BC048507, BC052688, Bcl2l10, Bst2, C030014I23Rik, C630004L07Rik, C79240, C79246, C80283, C81001, C85445, C8g, Cabs1, Camk2b, Card6, Cbx3, Ccdc136,
Ccl5, Cd163, Cd74, Ceacam18, Chic2, Chp2, Chst9, Cib4, Clec3b, Clic3, Cmpk2, Cnmd, Col9a1, Cpz, Cstdc2, Ctsq, Cxcl10, Cyp27b1, Cyp46a1, Cypt12, D030059C06Rik, D430019H16Rik, D5Ertd215e, Ddx60, Diras2,
Dnaaf1, Dnmt3l, Dpysl2, Drc12, Dtx3l, E030024N20Rik, E530011L22Rik, Eddm13, Eln, Endog, Eno1, Evx1, Exosc6, Fam162b, Fam221a, Fbxw23, Fcnb, Fezf1, Fhl3, Flt4, Fmo3, Fscn2, Fxyd4, Gata3, Gba2,
Gbp10, Gbp2, Gbp2b, Gbp3, Gbp6, Gbp7, Gbx1, Ghrl, Gm10309, Gm10401, Gm11346, Gm11767, Gm12072, Gm128, Gm13583, Gm15122, Gm15247x, GM19322, GM19586, GM20249, Gm2682, Gm7536, Gm8709, Gm9706, Gm9802,
Gng7, Gpr15lg, Grifin, Gsc, Gvin1, H2-M10.1, H2-T23, H2-T7, H2bw2, Helz2, Hnf1a, Hsd3b4, Hsf5, Ifi202b, Ifi203, Ifi211, Ifi27l2a, Ifi35, Ifi44, Ifi47, Ifih1, Ifit1, Ifit2, Ifit3, Ifng,
Igk-V21, Igtp, Iigp1, Il12rb1, Il13ra2, Il15, Insig1, Irag1, Irf7, Irgm1, Irgm2, Isg15, Isg20, Islr, Itprid2, Iyd, Kdelr2, Klhl9, Klrc3, Krtap16-1, Lelp1, Lgals3bp, LOC100504128, LOC100504854, LOC100505062,
LOC100505087, LOC100505168, LOC101243624, Lpcat2b, Lrrc4b, Lrrc8a, Ltf, Ly6e, Lyrm1, Mitd1, Mlf1, Mndal, Mroh3, Mroh4, Ms4a10, Msmb, Mt4, Mx1, Mx2, Myl9, Myo1h, Myrfl, Nfe2, Npb, Nr1h4,
Ntmt2, Nudt14, Oas1a, Oas1b, Oas2, Oasl2, Olig1, Otor, Otub1, Pantr1, Parp10, Parp12, Parp14, Parp9, Pcdhb9, Pdcd4, Pde1b, Pde6h, Pdpn, Phf11d, Pik3ip1, Pld4, Plg, Pmp2, Podn,
Postn, Ppp1r14b, Prdm6, Prkcq, Prodh, Prrt1, Prxl2b, Psmb9, Ptcd1, Pxk, Rbp1, Rigi, Rnf228, Ropn1, Rpl32, Rrh, Rsad2, Rtn4r, Rtp4, S100a8, S100a9, Samd9l, Sct, Scube1, Scube3,
Sdc4, Serpina9, Sh2d3c, Sirt6, Slamf9, Slc22a4, Slc25a31, Slc2a4rg-ps, Slc34a1, Slc39a5, Slco6b1, Slfn8, Smim48, Snord116, Snx20, Snx22, Acat2, Socs1, Sod1, Xdh, Spata2l, Stac, Stac3, Stat1, Stat2,
Sts, Sycp3, Sytl3, Tap2, Tapbp, Tas2r108, Tasor, Tcea3, Tceal3, Tcl1b3, Tent5a, Tgm6, Tgtp1, Tm6sf2, Tmem169, Tmem250, Tmem52, Tor3a, Trav3-3, Trim21, Trim30a, Trim30d, Trpv2, Tubb2a, Tulp1,
Uba7, Ube2l6, Upf1, Usp18, Usp28, Veph1, Vpreb3, Xaf1, Ywhaz, Zfhx2os, Zfp202, Zfp526, Zfp825, Zfp940, Znfx1

Study: GSE13590
